Set: BRD-K59332007_2h-indol-2-one, 1,3-dihydro-1-phenyl-3,3-bis(4-pyridinylmethyl)- [cas]_A549_6.0_h_10.0_um
Species: Homo sapiens
Database: Harmonizome dataset LINCS L1000 CMAP Signatures of Differentially Expressed Genes for Small Molecules
Set type: small molecule perturbation
Association: gene-small molecule associations by differential expression of gene following small molecule perturbation
Measurement: gene expression by L1000 assay

Increased expression (86):
- 1060P11.3
- ALCAM (activated leukocyte cell adhesion molecule)
- APOD (apolipoprotein D)
- AQP3 (aquaporin 3 (Gill blood group))
- ARHGDIB (Rho GDP dissociation inhibitor beta)
- ASPN (asporin)
- ASS1 (argininosuccinate synthase 1)
- BCL6 (BCL6 transcription repressor)
- CCL20 (C-C motif chemokine ligand 20)
- CCN2 (cellular communication network factor 2)
- CD14 (CD14 molecule)
- CD302 (CD302 molecule)
- CD36 (CD36 molecule (CD36 blood group))
- CD93 (CD93 molecule)
- CEBPD (CCAAT enhancer binding protein delta)
- CFB (complement factor B)
- CHST15 (carbohydrate sulfotransferase 15)
- COL3A1 (collagen type III alpha 1 chain)
- CP (ceruloplasmin)
- CPD (carboxypeptidase D)
- CSTA (cystatin A)
- CYP4B1 (cytochrome P450 family 4 subfamily B member 1)
- DCN (decorin)
- DDIT4 (DNA damage inducible transcript 4)
- DEPP1 (DEPP autophagy regulator 1)
- DICER1 (dicer 1, ribonuclease III)
- DNAJA3 (DnaJ heat shock protein family (Hsp40) member A3)
- DUSP1 (dual specificity phosphatase 1)
- EDEM3 (ER degradation enhancing alpha-mannosidase like protein 3)
- EMP2 (epithelial membrane protein 2)
- FKBP5 (FKBP prolyl isomerase 5)
- FOS (Fos proto-oncogene, AP-1 transcription factor subunit)
- FPR1 (formyl peptide receptor 1)
- GADD45B (growth arrest and DNA damage inducible beta)
- IFI16 (interferon gamma inducible protein 16)
- IFITM3 (interferon induced transmembrane protein 3)
- KCTD12 (potassium channel tetramerization domain containing 12)
- KLF2 (KLF transcription factor 2)
- KRAS (KRas proto-oncogene, GTPase)
- KRT14 (keratin 14)
- KRT17 (keratin 17)
- KRT6B (keratin 6B)
- LTF (lactotransferrin)
- MAOA (monoamine oxidase A)
- MAP3K7CL (MAP3K7 C-terminal like)
- MEIS1 (Meis homeobox 1)
- MICAL2 (microtubule associated monooxygenase, calponin and LIM domain containing 2)
- MSLN (mesothelin)
- MSMB (microseminoprotein beta)
- MYH11 (myosin heavy chain 11)
- NFIB (nuclear factor I B)
- NNMT (nicotinamide N-methyltransferase)
- NOX4 (NADPH oxidase 4)
- NR2F2 (nuclear receptor subfamily 2 group F member 2)
- OSBPL8 (oxysterol binding protein like 8)
- PAPSS2 (3'-phosphoadenosine 5'-phosphosulfate synthase 2)
- PDGFRL (platelet derived growth factor receptor like)
- PDLIM3 (PDZ and LIM domain 3)
- PER1 (period circadian regulator 1)
- PIP (prolactin induced protein)
- PKP2 (plakophilin 2)
- PLA2G2A (phospholipase A2 group IIA)
- PPL (periplakin)
- PTPRC (protein tyrosine phosphatase receptor type C)
- RGS1 (regulator of G protein signaling 1)
- RGS2 (regulator of G protein signaling 2)
- S100A2 (S100 calcium binding protein A2)
- S100A8 (S100 calcium binding protein A8)
- S100A9 (S100 calcium binding protein A9)
- SERPINB5 (serpin family B member 5)
- SERPINF1 (serpin family F member 1)
- SLPI (secretory leukocyte peptidase inhibitor)
- SOD2 (superoxide dismutase 2)
- SPEN (spen family transcriptional repressor)
- SRRM2 (serine/arginine repetitive matrix 2)
- SULT1A1 (sulfotransferase family 1A member 1)
- SULT1A2 (sulfotransferase family 1A member 2)
- SYBU (syntabulin)
- TAGLN (transgelin)
- TLR4 (toll like receptor 4)
- TMEM45A (transmembrane protein 45A)
- TSC22D3 (TSC22 domain family member 3)
- USP7 (ubiquitin specific peptidase 7)
- VNN1 (vanin 1)
- ZBTB16 (zinc finger and BTB domain containing 16)
- ZFP36 (ZFP36 zinc finger CCCH-type)

Decreased expression (55):
- CCNE2 (cyclin E2)
- MBNL2 (muscleblind like splicing regulator 2)
- TPBG (trophoblast glycoprotein)
- AP1S1 (adaptor related protein complex 1 subunit sigma 1)
- SMAD3 (SMAD family member 3)
- CTSZ (cathepsin Z)
- GSTM3 (glutathione S-transferase mu 3)
- SNAP25 (synaptosome associated protein 25)
- ATP6V0E1 (ATPase H+ transporting V0 subunit e1)
- YWHAE (tyrosine 3-monooxygenase/tryptophan 5-monooxygenase activation protein epsilon)
- AKR1B10 (aldo-keto reductase family 1 member B10)
- CXCL12 (C-X-C motif chemokine ligand 12)
- ATF3 (activating transcription factor 3)
- IRF1 (interferon regulatory factor 1)
- FBXO11 (F-box protein 11)
- CDCA4 (cell division cycle associated 4)
- LGALS3BP (galectin 3 binding protein)
- MMP12 (matrix metallopeptidase 12)
- ENPP2 (ectonucleotide pyrophosphatase/phosphodiesterase 2)
- MLLT11 (MLLT11 transcription factor 7 cofactor)
- CHAC1 (ChaC glutathione specific gamma-glutamylcyclotransferase 1)
- NQO1 (NAD(P)H quinone dehydrogenase 1)
- RPL37A (ribosomal protein L37a)
- CA2 (carbonic anhydrase 2)
- CSTF2T (cleavage stimulation factor subunit 2 tau variant)
- WARS1 (tryptophanyl-tRNA synthetase 1)
- ARL4C (ARF like GTPase 4C)
- CADM1 (cell adhesion molecule 1)
- UCHL1 (ubiquitin C-terminal hydrolase L1)
- CDH2 (cadherin 2)
- ZBTB18 (zinc finger and BTB domain containing 18)
- TMEM106B (transmembrane protein 106B)
- HOXB7 (homeobox B7)
- CD200 (CD200 molecule)
- RELB (RELB proto-oncogene, NF-kB subunit)
- NLRP2 (NLR family pyrin domain containing 2)
- COG4 (component of oligomeric golgi complex 4)
- LAPTM4B (lysosomal protein transmembrane 4 beta)
- LBH (LBH regulator of Wnt signaling pathway)
- ZNF586 (zinc finger protein 586)
- IER3 (immediate early response 3)
- HACD3 (3-hydroxyacyl-CoA dehydratase 3)
- NR4A3 (nuclear receptor subfamily 4 group A member 3)
- CCL2 (C-C motif chemokine ligand 2)
- TFF3 (trefoil factor 3)
- MDFIC (MyoD family inhibitor domain containing)
- FBN2 (fibrillin 2)
- GATA2 (GATA binding protein 2)
- EREG (epiregulin)
- CRABP2 (cellular retinoic acid binding protein 2)
- GALNT12 (polypeptide N-acetylgalactosaminyltransferase 12)
- CD24 (CD24 molecule)
- PTN (pleiotrophin)
- TRIB2 (tribbles pseudokinase 2)
- ADH5 (alcohol dehydrogenase 5 (class III), chi polypeptide)
